Organism: Homo sapiens
Source: Harmonizome dataset CM4AI KOLF21J CRISPRi Gene Perturbation Atlas
Set type: gene perturbation
Association: gene-gene perturbation associations by differential expression of gene A following perturbation of gene B
Measurement: gene expression by RNA-seq

Increased expression (221):
KISS1, CPLX1, FOLR1, OR56B2, GOLGA6D, ADGRG7, KCNJ4, ZNF804A, PDCL2, OR52A5, MAGEB2, CCNI2, CYP2D6, FOXD1, H2BK1, GMFG, NKPD1, PCDHGB2, IRAG2, GBA3, P2RY8, DNASE1L2, SPINK4, ENTHD1, FBXL8,
INHBB, FGF21, CFHR3, SIX2, TAS2R5, MEP1A, RHOXF2B, ENPP6, CELA3A, PON1, GDNF, CYP4F12, HP1BP3, ASB10, PBOV1, MYOM2, NR2F1, RPL3L, EDDM3B, CEP295NL, OLIG2, MILR1, TMEM151A, SSTR1, HORMAD1,
CASP5, RRAD, LRRC14B, SLC25A41, OLIG3, ACTL7A, CD300LG, DEFB109B, ROPN1B, RAX2, PDC, OR52K2, ASB9, CIMAP1A, RAB36, ARMCX5-GPRASP2, ATP4B, ZNF726, HAO2, EIF2S3B, C1orf232, LOC122526780, MDFIC2, GREP1, MYMK,
H2BW1, CCN5, FAM237B, H1-6, CNTN6, GPR132, AKR1D1, DSG1, VSX2, TNFRSF19, ITK, IRF5, MIP, NKX2-5, NKX2-2, TMEM235, SCRT1, TLR6, SAA2, TSPO2, CCR7, PRR4, MYOC, GLP2R, PRRT4,
KLRF1, SLC9A2, ACTL10, SLC28A3, SLC36A3, CERKL, AQP6, KLF1, UGT2B17, PKDREJ, SPATA3, TRIM50, TRIM55, LCT, EDN1, PLA2G4E, OR3A3, LMOD3, ERMN, APOH, KRT3, CCL20, OR56A4, MUCL1, SERPINA6,
DCT, GCGR, ORM2, OTP, LMX1A, PPP1R27, ALPP, CFI, NR5A1, B4GALNT1, SERPINA2, ISLR, KCNN4, MS4A8, RGCC, CATIP, TEX11, HK3, TBC1D26, ABCA4, OR6J1, HBM, NLRP3, CD3G, WFDC11,
GRP, SLC44A4, ERLIN2, DSPP, PTK6, AIPL1, NRSN1, PADI1, LPO, MAEL, PTCRA, PSCA, GPAT2, TTC36, BAHCC1, BHLHE40, HTR3E, ATXN2, MZT2A, TYW3, STUB1, CKAP2, STT3B, TTLL3, H1-5,
UPK1A, ITIH6, FERRY3, RPUSD1, BICD1, RASGRP1, C9orf40, SERPINF1, SPMIP8, ADCY4, CLCN1, C11orf42, FAM193A, TMEM170A, MMP3, CCDC154, RBP7, ANKRD33B, LDHC, ZNF398, ZBTB11, PPM1B, PLVAP, TMEM150B, ACOT12,
TOGARAM1, SLC46A2, PCDH12, RASGRP2, TMEM204, SKIL, EML3, CTC1, FUNDC2, SPINK5, ASAH2B, FJX1, SLC35A2, PIGH, KCNK5, AFF1, POMGNT1, CA11, SHPRH, MMAB, PPP1R10

Decreased expression (102):
LINC02798 EPHA10 SCARA5 COX7A1 PKHD1L1 ZFP3 GPR87 ITGB1BP2 PCDHGA12 CLEC19A PROB1 ASCL5 CD101 FETUB GFAP SHE USP50 CCNB3 HCRTR1 MLN MYZAP FCMR GCSAM TBX3 GZMM
BBS9 ZNF99 SYCP1 SPINK6 GPRC5A TRPM2 CYP2A6 SPHKAP PIH1D2 ENTPD3 MT1X ESPNL TTC22 UPK1B FGF16 CHST5 ZPLD1 DCAF16 PDZD11 KLHL22 PROM1 LGR4 ZNF470 RNF207 S1PR5
ST3GAL1 ACTMAP SPCS2 C16orf54 ETHE1 ZNF222 EBF4 RGPD5 TNPO3 RNASEH2B SDHAF3 TIRAP TGFA NOX4 TRAF3IP3 PABPC4 TOX OGFOD2 RAG2 VWF PAQR9 SCUBE2 STIMATE SLC71A2 IFNAR1
GRIP1 ERG CTTNBP2NL CAP2 ZNF432 RSPH14 SEPHS2 ITIH4 ANO6 PPIE RTN2 SPECC1L PLK2 FKBP6 DCP1A C15orf40 TPCN2 MRFAP1 TMEM38A ARHGDIA KCND1 OSBP PTPRF ZNF583 CDK5RAP3
IPO11 AP2S1

Gene set: COMMD5
COMM domain containing 5.  (NCBI Entrez Gene Database, 28991)
